# LJP005 HS578T 3H-PF-431396-10

Organism: Homo sapiens
Source: Enrichr library LINCS L1000 Chem Pert
Set type: genes differentially expressed after treatment with a drug or compound
Resource: https://clue.io/

Up-regulated or higher (67):
ACSL5, ADD3, ADH1B, AGA, AGTR1, AKR1C1, AKR1C2, ALDH2, ALDH3A2, AOX1, ASS1, C3, CASP10, CEBPA, CFB, CFH, CLGN, CP, CPVL, CREBL2, DES, EIF5A, FABP1, FBLN1, FCGBP,
FOLR1, GHITM, GMDS, GNG10, GOLGA8A, HLA-DQA1, HSD17B4, IFITM1, IL13RA2, ITPR3, LTBP3, MAB21L2, MAP2K5, MMD, MPPED2, MST1L, MT1M, NMU, OLFM1, PKIA, PLA2G2A, PLAT, PRKAR2B, PRKCI, RAMP1,
RARRES1, RBP1, RPS11, RUBCNL, SCAMP1, SCD, SELENOW, SLC35A3, SRRM2, SULT1A1, SULT1A2, TFPI2, TMEM45A, TMT1A, TNFSF10, TSPAN8, UCHL1

Down-regulated or lower (120):
- ADM (adrenomedullin)
- AHNAK2 (AHNAK nucleoprotein 2)
- AMOTL2 (angiomotin like 2)
- ARID5B (AT-rich interaction domain 5B)
- ARL4C (ARF like GTPase 4C)
- ATF3 (activating transcription factor 3)
- BAG3 (BAG cochaperone 3)
- BAMBI (BMP and activin membrane bound inhibitor)
- BBOX1 (gamma-butyrobetaine hydroxylase 1)
- BTG1 (BTG anti-proliferation factor 1)
- BTG2 (BTG anti-proliferation factor 2)
- CCNA2 (cyclin A2)
- CCNE2 (cyclin E2)
- CCNF (cyclin F)
- CD24 (CD24 molecule)
- CDC25A (cell division cycle 25A)
- CDCA4 (cell division cycle associated 4)
- CDKN1B (cyclin dependent kinase inhibitor 1B)
- CEBPB (CCAAT enhancer binding protein beta)
- CITED2 (Cbp/p300 interacting transactivator with ED-rich tail 2)
- CLP1 (cleavage factor polyribonucleotide kinase subunit 1)
- CNOT4 (CCR4-NOT transcription complex subunit 4)
- CXCL13 (C-X-C motif chemokine ligand 13)
- DDIT4 (DNA damage inducible transcript 4)
- DEFB1 (defensin beta 1)
- DLX2 (distal-less homeobox 2)
- DNAJB1 (DnaJ heat shock protein family (Hsp40) member B1)
- DNAJB9 (DnaJ heat shock protein family (Hsp40) member B9)
- DSP (desmoplakin)
- DUSP2 (dual specificity phosphatase 2)
- DUSP5 (dual specificity phosphatase 5)
- DUSP6 (dual specificity phosphatase 6)
- EDN1 (endothelin 1)
- ETS2 (ETS proto-oncogene 2, transcription factor)
- FASTKD5 (FASTK mitochondrial RNA regulator 5)
- FEM1C (fem-1 homolog C)
- FOSL1 (FOS like 1, AP-1 transcription factor subunit)
- FOXC1 (forkhead box C1)
- GABRP (gamma-aminobutyric acid type A receptor subunit pi)
- GADD45A (growth arrest and DNA damage inducible alpha)
- GADD45B (growth arrest and DNA damage inducible beta)
- GATA2 (GATA binding protein 2)
- GDF15 (growth differentiation factor 15)
- GPNMB (glycoprotein nmb)
- HES1 (hes family bHLH transcription factor 1)
- HEY1 (hes related family bHLH transcription factor with YRPW motif 1)
- HILPDA (hypoxia inducible lipid droplet associated)
- HMOX1 (heme oxygenase 1)
- HOXA5 (homeobox A5)
- HSPA1A (heat shock protein family A (Hsp70) member 1A)
- HSPA6 (heat shock protein family A (Hsp70) member 6)
- ID2 (inhibitor of DNA binding 2)
- IER2 (immediate early response 2)
- IER3 (immediate early response 3)
- IER5 (immediate early response 5)
- INSIG1 (insulin induced gene 1)
- JUN (Jun proto-oncogene, AP-1 transcription factor subunit)
- JUNB (JunB proto-oncogene, AP-1 transcription factor subunit)
- KAT6A (lysine acetyltransferase 6A)
- KDM3A (lysine demethylase 3A)
- KLF10 (KLF transcription factor 10)
- KLF6 (KLF transcription factor 6)
- KRT6B (keratin 6B)
- MAFF (MAF bZIP transcription factor F)
- MAP7 (microtubule associated protein 7)
- MAPK6 (mitogen-activated protein kinase 6)
- MAT2A (methionine adenosyltransferase 2A)
- MCL1 (MCL1 apoptosis regulator, BCL2 family member)
- MED17 (mediator complex subunit 17)
- MYC (MYC proto-oncogene, bHLH transcription factor)
- NAV3 (neuron navigator 3)
- NET1 (neuroepithelial cell transforming 1)
- NFIL3 (nuclear factor, interleukin 3 regulated)
- NFKBIA (NFKB inhibitor alpha)
- NGDN (neuroguidin)
- NUP153 (nucleoporin 153)
- PLEKHF2 (pleckstrin homology and FYVE domain containing 2)
- PMP22 (peripheral myelin protein 22)
- POLR1C (RNA polymerase I and III subunit C)
- PPIF (peptidylprolyl isomerase F)
- PPP1R15A (protein phosphatase 1 regulatory subunit 15A)
- PROM1 (prominin 1)
- RBM15 (RNA binding motif protein 15)
- RHOB (ras homolog family member B)
- RLF (RLF zinc finger)
- RND3 (Rho family GTPase 3)
- RPP38 (ribonuclease P/MRP subunit p38)
- RYBP (RING1 and YY1 binding protein)
- SCGB2A1 (secretoglobin family 2A member 1)
- SDC4 (syndecan 4)
- SEC24B (SEC24 homolog B, COPII component)
- SERTAD2 (SERTA domain containing 2)
- SESN1 (sestrin 1)
- SGK1 (serum/glucocorticoid regulated kinase 1)
- SIK1 (salt inducible kinase 1)
- SLC2A1 (solute carrier family 2 member 1)
- SLC38A2 (solute carrier family 38 member 2)
- SMAD7 (SMAD family member 7)
- SOX9 (SRY-box transcription factor 9)
- SPP1 (secreted phosphoprotein 1)
- SRGN (serglycin)
- STC2 (stanniocalcin 2)
- SUV39H1 (SUV39H1 histone lysine methyltransferase)
- TACSTD2 (tumor associated calcium signal transducer 2)
- TCF7L2 (transcription factor 7 like 2)
- TFAP2A (transcription factor AP-2 alpha)
- TGIF1 (TGFB induced factor homeobox 1)
- THEMIS2 (thymocyte selection associated family member 2)
- TICAM1 (TIR domain containing adaptor molecule 1)
- TIPARP (TCDD inducible poly(ADP-ribose) polymerase)
- TSC22D2 (TSC22 domain family member 2)
- TUFT1 (tuftelin 1)
- VEGFA (vascular endothelial growth factor A)
- WEE1 (WEE1 G2 checkpoint kinase)
- XBP1 (X-box binding protein 1)
- ZFAND5 (zinc finger AN1-type containing 5)
- ZFP36 (ZFP36 zinc finger CCCH-type)
- ZFP36L2 (ZFP36 like 2 zinc finger CCCH-type)
- ZNF146 (zinc finger protein 146)
- ZNF267 (zinc finger protein 267)
